# CPC016 A375 6H-vorinostat-10.0

Organism: Homo sapiens
Source: Enrichr library LINCS L1000 Chem Pert
Set type: genes differentially expressed after treatment with a drug or compound
Resource: https://clue.io/

Up-regulated or higher (145):
ACKR4, ACLY, ADCK2, AGRN, AKAP1, ALAS1, ALDH7A1, ANXA11, AP3S2, APAF1, APBB2, APOE, AR, ARHGAP28, ARHGAP29, ARL4C, ATXN2L, AURKA, BACE2, BAP1, BATF, BAX, BHMT2, C10orf95, C11orf71,
C14orf93, C1QB, CA12, CA5BP1, CACNA1D, CALCRL, CAPN9, CASQ2, CCDC144A, CCDC59, CCL18, CCNA1, CCNA2, CCND1, CD2BP2, CD33, CD8B, CDC25A, CDKN2A, CFH, CHCHD7, CHMP6, CHRDL1, CMPK1, CNNM3,
COL18A1, COPS7B, COPS8, COPZ2, CORO1A, CPNE3, CPNE6, CREBL2, CRISP1, CTNNA1, CYP2A6, CYP2A7, CYP4B1, DAG1, DHRS12, DICER1, DNAH3, DNASE1L3, DPM2, DRD1, DSG2, DUSP22, EDNRA, ELK1, EPS8,
ESRRA, FAS, FBN1, FBXL12, FBXO42, FTH1, GADD45A, GHR, GINS3, GLI2, GNAI2, GNAQ, GNAS, GNB5, GNRHR, GRK6, GRM1, GULP1, HEG1, HESX1, HSPH1, IGHM, IQGAP1, IRS1, ISOC1,
ITGA10, ITGB3, ITPK1, ITPR2, KAZN, KIF18B, LAMA3, LHX1, MAP3K4, MAPK9, MCOLN1, MELK, MTERF3, NABP2, NAXD, NPBWR2, NR0B1, NR0B2, NR2F6, PEG3, PGM1, PLS1, PLSCR3, PLXND1, PMP22,
PMPCA, PNLIPRP2, PRCP, PSEN1, PTK2B, RARB, RETREG2, SLC25A14, SLC75A1, ST3GAL6, STAT3, TAF7L, TEDC2, USP22, ZNF451, ZNF586, ZNF593, ZNF862, ZNF91, ZSCAN32

Down-regulated or lower (70):
HRC CYP3A4 CRHR2 METRN ATP4B LPGAT1 CYP2A7P1 H3C8 TIMP3 CDK5RAP3 RUVBL1 AGER COL4A6 JMJD6 ARHGAP28 MPP3 KNG1 CPM HFE ADAM11 ATP5PO PPAN TUBB6 GRAMD1B FGA
HAVCR1 INPP5D TMEM63A PCM1 JPT2 KCNA6 HLA-DMA B3GALT1 ARID5B SESN1 CAMSAP2 BTBD8 RFX5 PTPN1 RPAP1 ALX3 DTNA PRR15L AHR IL4R BHLHE40 CDKN1C SH3BP5 DDX3X CDHR1
FHL2 SMIM2 DMAC2L EXOSC4 FAM149B1 HUS1 TMCO1 BAHCC1 ATP2A3 CBS PCLAF KDELR2 ASGR1 CAPZA2 HILPDA ARHGAP25 DCLK2 PPIA KRT19P2 ACTR2
